Set: haloperidol-1628
Species: Homo sapiens
Database: Harmonizome dataset CMAP Signatures of Differentially Expressed Genes for Small Molecules
Set type: small molecule perturbation
Association: gene-small molecule associations by differential expression of gene following small molecule perturbation
Measurement: gene expression by microarray

Increased expression (96):
- TXNL4A (thioredoxin like 4A)
- MBNL2 (muscleblind like splicing regulator 2)
- SNX11 (sorting nexin 11)
- GNL3L (G protein nucleolar 3 like)
- ZBTB22 (zinc finger and BTB domain containing 22)
- IKZF1 (IKAROS family zinc finger 1)
- TMEM62 (transmembrane protein 62)
- PIDD1 (p53-induced death domain protein 1)
- NAB2 (NGFI-A binding protein 2)
- WDR46 (WD repeat domain 46)
- INPP4A (inositol polyphosphate-4-phosphatase type I A)
- VDR (vitamin D receptor)
- MFAP2 (microfibril associated protein 2)
- ATAD5 (ATPase family AAA domain containing 5)
- CFLAR (CASP8 and FADD like apoptosis regulator)
- VLDLR (very low density lipoprotein receptor)
- ALDH3B1 (aldehyde dehydrogenase 3 family member B1)
- RAB2A (RAB2A, member RAS oncogene family)
- ZNF350 (zinc finger protein 350)
- MAGI1 (membrane associated guanylate kinase, WW and PDZ domain containing 1)
- IFT38 (intraflagellar transport 38)
- SCUBE3 (signal peptide, CUB domain and EGF like domain containing 3)
- DRD2 (dopamine receptor D2)
- SIRT4 (sirtuin 4)
- FHL1 (four and a half LIM domains 1)
- AHCYL2 (adenosylhomocysteinase like 2)
- PIP4K2B (phosphatidylinositol-5-phosphate 4-kinase type 2 beta)
- VGF (VGF nerve growth factor inducible)
- SPINK4 (serine peptidase inhibitor Kazal type 4)
- RPL7 (ribosomal protein L7)
- AP2S1 (adaptor related protein complex 2 subunit sigma 1)
- LMF2 (lipase maturation factor 2)
- MED6 (mediator complex subunit 6)
- HOXD1 (homeobox D1)
- AFAP1 (actin filament associated protein 1)
- MAP3K2 (mitogen-activated protein kinase kinase kinase 2)
- MYCL (MYCL proto-oncogene, bHLH transcription factor)
- PSEN2 (presenilin 2)
- SPHK2 (sphingosine kinase 2)
- TBC1D2B (TBC1 domain family member 2B)
- N4BP1 (NEDD4 binding protein 1)
- SLC4A4 (solute carrier family 4 member 4)
- ARHGDIA (Rho GDP dissociation inhibitor alpha)
- CD44 (CD44 molecule (IN blood group))
- PODNL1 (podocan like 1)
- SIRT3 (sirtuin 3)
- PLEKHA1 (pleckstrin homology domain containing A1)
- GYG2 (glycogenin 2)
- KIAA0040 (KIAA0040)
- TWF1 (twinfilin actin binding protein 1)
- KDM7A (lysine demethylase 7A)
- MAP3K12 (mitogen-activated protein kinase kinase kinase 12)
- KCNS1 (potassium voltage-gated channel modifier subfamily S member 1)
- MT1F (metallothionein 1F)
- POFUT1 (protein O-fucosyltransferase 1)
- EPPK1 (epiplakin 1)
- ABHD2 (abhydrolase domain containing 2, acylglycerol lipase)
- PLK3 (polo like kinase 3)
- EPB41L4B (erythrocyte membrane protein band 4.1 like 4B)
- SEL1L (SEL1L adaptor subunit of SYVN1 ubiquitin ligase)
- MR1 (major histocompatibility complex, class I-related)
- ITPK1 (inositol-tetrakisphosphate 1-kinase)
- ITGA3 (integrin subunit alpha 3)
- MRTFA (myocardin related transcription factor A)
- RALGDS (ral guanine nucleotide dissociation stimulator)
- FCMR (Fc mu receptor)
- TCP11L1 (t-complex 11 like 1)
- SLC7A11 (solute carrier family 7 member 11)
- PVR (PVR cell adhesion molecule)
- FKBP8 (FKBP prolyl isomerase 8)
- RPS6KA2 (ribosomal protein S6 kinase A2)
- CTNS (cystinosin, lysosomal cystine transporter)
- SLC7A1 (solute carrier family 7 member 1)
- LYST (lysosomal trafficking regulator)
- MLANA (melan-A)
- LUC7L3 (LUC7 like 3 pre-mRNA splicing factor)
- TMPRSS3 (transmembrane serine protease 3)
- HIP1 (huntingtin interacting protein 1)
- PML (PML nuclear body scaffold)
- STBD1 (starch binding domain 1)
- UBE2I (ubiquitin conjugating enzyme E2 I)
- PIK3R3 (phosphoinositide-3-kinase regulatory subunit 3)
- ING1 (inhibitor of growth family member 1)
- SECISBP2 (SECIS binding protein 2)
- LOC644450
- TIMM17A (translocase of inner mitochondrial membrane 17A)
- COX6A2 (cytochrome c oxidase subunit 6A2)
- NUMA1 (nuclear mitotic apparatus protein 1)
- OLFML2A (olfactomedin like 2A)
- PIN1 (peptidylprolyl cis/trans isomerase, NIMA-interacting 1)
- HADHA (hydroxyacyl-CoA dehydrogenase trifunctional multienzyme complex subunit alpha)
- PLCD1 (phospholipase C delta 1)
- BAHCC1 (BAH domain and coiled-coil containing 1)
- ZNF592 (zinc finger protein 592)
- TRIM25 (tripartite motif containing 25)
- CCDC25 (coiled-coil domain containing 25)

Decreased expression (99):
- ABHD3 (abhydrolase domain containing 3, phospholipase)
- ABLIM3 (actin binding LIM protein family member 3)
- ALG12 (ALG12 alpha-1,6-mannosyltransferase)
- ARRB2 (arrestin beta 2)
- ASAP1 (ArfGAP with SH3 domain, ankyrin repeat and PH domain 1)
- BCORL1 (BCL6 corepressor like 1)
- C5orf15 (chromosome 5 open reading frame 15)
- CAMTA2 (calmodulin binding transcription activator 2)
- CAPN15 (calpain 15)
- CCNT1 (cyclin T1)
- CHPF (chondroitin polymerizing factor)
- CIAO3 (cytosolic iron-sulfur assembly component 3)
- CLCF1 (cardiotrophin like cytokine factor 1)
- CLDN9 (claudin 9)
- CLEC16A (C-type lectin domain containing 16A)
- CLN6 (CLN6 transmembrane ER protein)
- CRISPLD2 (cysteine rich secretory protein LCCL domain containing 2)
- DCUN1D2 (defective in cullin neddylation 1 domain containing 2)
- DRC8 (dynein regulatory complex subunit 8)
- EAF2 (ELL associated factor 2)
- ENO2 (enolase 2)
- EPHA4 (EPH receptor A4)
- FANCE (FA complementation group E)
- FBRS (fibrosin)
- FLJ22184
- FOXRED2 (FAD dependent oxidoreductase domain containing 2)
- FYCO1 (FYVE and coiled-coil domain autophagy adaptor 1)
- GDAP2 (ganglioside induced differentiation associated protein 2)
- GMIP (GEM interacting protein)
- GNL3LP1 (G protein nucleolar 3 like pseudogene 1)
- GUSBP3 (GUSB pseudogene 3)
- INSIG2 (insulin induced gene 2)
- ITPKB (inositol-trisphosphate 3-kinase B)
- KCNF1 (potassium voltage-gated channel modifier subfamily F member 1)
- KCNS3 (potassium voltage-gated channel modifier subfamily S member 3)
- KLC2 (kinesin light chain 2)
- LINS1 (lines homolog 1)
- LOC257152
- LRRC8E (leucine rich repeat containing 8 VRAC subunit E)
- LY6D (lymphocyte antigen 6 family member D)
- LZTR1 (leucine zipper like post translational regulator 1)
- MAP3K20 (mitogen-activated protein kinase kinase kinase 20)
- MAP9 (microtubule associated protein 9)
- MCMBP (minichromosome maintenance complex binding protein)
- MCRS1 (microspherule protein 1)
- MID1IP1 (MID1 interacting protein 1)
- MT1H (metallothionein 1H)
- MTRF1 (mitochondrial translation release factor 1)
- MUTYH (mutY DNA glycosylase)
- MXD3 (MAX dimerization protein 3)
- NDEL1 (nudE neurodevelopment protein 1 like 1)
- NMU (neuromedin U)
- NR1H2 (nuclear receptor subfamily 1 group H member 2)
- NUCB1 (nucleobindin 1)
- OR7E47P (olfactory receptor family 7 subfamily E member 47 pseudogene)
- OXA1L (OXA1L mitochondrial inner membrane insertase)
- P2RY6 (pyrimidinergic receptor P2Y6)
- PAN2 (poly(A) specific ribonuclease subunit PAN2)
- PDSS2 (decaprenyl diphosphate synthase subunit 2)
- PECR (peroxisomal trans-2-enoyl-CoA reductase)
- PHLPP1 (PH domain and leucine rich repeat protein phosphatase 1)
- PIP4K2C (phosphatidylinositol-5-phosphate 4-kinase type 2 gamma)
- PLA2G15 (phospholipase A2 group XV)
- PRMT1 (protein arginine methyltransferase 1)
- PROSER1 (proline and serine rich 1)
- PTPRU (protein tyrosine phosphatase receptor type U)
- PUS3 (pseudouridine synthase 3)
- RANGRF (RAN guanine nucleotide release factor)
- RBM42 (RNA binding motif protein 42)
- RFNG (RFNG O-fucosylpeptide 3-beta-N-acetylglucosaminyltransferase)
- ROBO1 (roundabout guidance receptor 1)
- RPH3AL (rabphilin 3A like (without C2 domains))
- RWDD2A (RWD domain containing 2A)
- SCUBE2 (signal peptide, CUB domain and EGF like domain containing 2)
- SERTAD3 (SERTA domain containing 3)
- SH2D4A (SH2 domain containing 4A)
- SLC39A7 (solute carrier family 39 member 7)
- SLC46A3 (solute carrier family 46 member 3)
- SLC9A1 (solute carrier family 9 member A1)
- SNAPC2 (small nuclear RNA activating complex polypeptide 2)
- SPANXC (SPANX family member C)
- STARD13 (StAR related lipid transfer domain containing 13)
- TCTN1 (tectonic family member 1)
- TGFBRAP1 (transforming growth factor beta receptor associated protein 1)
- THRAP3 (thyroid hormone receptor associated protein 3)
- TPCN1 (two pore segment channel 1)
- TRAF2 (TNF receptor associated factor 2)
- TSPAN1 (tetraspanin 1)
- TTC23 (tetratricopeptide repeat domain 23)
- UGGT2 (UDP-glucose glycoprotein glucosyltransferase 2)
- VAV1 (vav guanine nucleotide exchange factor 1)
- WDR91 (WD repeat domain 91)
- WWC3 (WWC family member 3)
- ZBED8 (zinc finger BED-type containing 8)
- ZNF282 (zinc finger protein 282)
- ZNF331 (zinc finger protein 331)
- ZNF573 (zinc finger protein 573)
- ZNF692 (zinc finger protein 692)
- ZNF767P (zinc finger family member 767, pseudogene)
